Cepharanthine_HS-578T
Homo sapiens, Harmonizome dataset Tahoe Therapeutics Tahoe 100M Perturbation Atlas

Cepharanthine perturbation in HS-578T cell line (Tahoe Therapeutics)

Set type: drug perturbation
Association: gene-drug perturbation associations by differential expression of gene following drug perturbation
Measurement: gene expression by RNA-seq

Increased expression (100):
- COL6A3 (collagen type VI alpha 3 chain)
- FN1 (fibronectin 1)
- FTH1 (ferritin heavy chain 1)
- VEGFA (vascular endothelial growth factor A)
- CALR (calreticulin)
- NDRG1 (N-myc downstream regulated 1)
- TMSB10 (thymosin beta 10)
- EEF2 (eukaryotic translation elongation factor 2)
- MT2A (metallothionein 2A)
- PLEC (plectin)
- COL7A1 (collagen type VII alpha 1 chain)
- P4HB (prolyl 4-hydroxylase subunit beta)
- HLA-B (major histocompatibility complex, class I, B)
- SERPINE1 (serpin family E member 1)
- CADM1 (cell adhesion molecule 1)
- PPP1R15A (protein phosphatase 1 regulatory subunit 15A)
- ST3GAL1 (ST3 beta-galactoside alpha-2,3-sialyltransferase 1)
- COL6A2 (collagen type VI alpha 2 chain)
- RPL35A (ribosomal protein L35a)
- PLEKHA4 (pleckstrin homology domain containing A4)
- HMGCS1 (3-hydroxy-3-methylglutaryl-CoA synthase 1)
- HLA-A (major histocompatibility complex, class I, A)
- CDH13 (cadherin 13)
- TMED9 (transmembrane p24 trafficking protein 9)
- HIVEP2 (HIVEP zinc finger 2)
- FLNA (filamin A)
- COL6A1 (collagen type VI alpha 1 chain)
- EGR1 (early growth response 1)
- ACTG1 (actin gamma 1)
- EXT1 (exostosin glycosyltransferase 1)
- SEC61A1 (SEC61 translocon subunit alpha 1)
- RND3 (Rho family GTPase 3)
- TPT1 (tumor protein, translationally-controlled 1)
- RPL23 (ribosomal protein L23)
- KCNMA1 (potassium calcium-activated channel subfamily M alpha 1)
- SREBF2 (sterol regulatory element binding transcription factor 2)
- SLC38A2 (solute carrier family 38 member 2)
- EIF2S2 (eukaryotic translation initiation factor 2 subunit beta)
- RPN1 (ribophorin I)
- ENO2 (enolase 2)
- EEF1D (eukaryotic translation elongation factor 1 delta)
- HSPA9 (heat shock protein family A (Hsp70) member 9)
- GFPT1 (glutamine--fructose-6-phosphate transaminase 1)
- APP (amyloid beta precursor protein)
- SPOCK1 (SPARC (osteonectin), cwcv and kazal like domains proteoglycan 1)
- SF3A1 (splicing factor 3a subunit 1)
- NFE2L1 (NFE2 like bZIP transcription factor 1)
- FTL (ferritin light chain)
- NAV2 (neuron navigator 2)
- SPARC (secreted protein acidic and cysteine rich)
- MYH9 (myosin heavy chain 9)
- BRD2 (bromodomain containing 2)
- ADM (adrenomedullin)
- SQSTM1 (sequestosome 1)
- RPL7A (ribosomal protein L7a)
- COL5A1 (collagen type V alpha 1 chain)
- ANKRD11 (ankyrin repeat domain 11)
- HYOU1 (hypoxia up-regulated 1)
- RALY (RALY heterogeneous nuclear ribonucleoprotein)
- RPL36 (ribosomal protein L36)
- RPS19 (ribosomal protein S19)
- ITGA5 (integrin subunit alpha 5)
- HSPG2 (heparan sulfate proteoglycan 2)
- UBASH3B (ubiquitin associated and SH3 domain containing B)
- SCD (stearoyl-CoA desaturase)
- ITPR3 (inositol 1,4,5-trisphosphate receptor type 3)
- ITGA11 (integrin subunit alpha 11)
- HDAC9 (histone deacetylase 9)
- INTS6 (integrator complex subunit 6)
- TGFB1 (transforming growth factor beta 1)
- RPL37A (ribosomal protein L37a)
- EEF1G (eukaryotic translation elongation factor 1 gamma)
- HSPA8 (heat shock protein family A (Hsp70) member 8)
- TMEM158 (transmembrane protein 158)
- UQCRB (ubiquinol-cytochrome c reductase binding protein)
- FUS (FUS DNA/RNA binding protein)
- EIF1 (eukaryotic translation initiation factor 1)
- RPL13A (ribosomal protein L13a)
- MAD1L1 (mitotic arrest deficient 1 like 1)
- POLR2A (RNA polymerase II subunit A)
- PMM2 (phosphomannomutase 2)
- QSOX1 (quiescin sulfhydryl oxidase 1)
- C1D (C1D nuclear receptor corepressor)
- RPL8 (ribosomal protein L8)
- CCNL1 (cyclin L1)
- SRRM2 (serine/arginine repetitive matrix 2)
- EHBP1L1 (EH domain binding protein 1 like 1)
- TNS1 (tensin 1)
- SUPT5H (SPT5 homolog, DSIF elongation factor subunit)
- CTBP2 (C-terminal binding protein 2)
- PPP1R18 (protein phosphatase 1 regulatory subunit 18)
- SOD2 (superoxide dismutase 2)
- HNRNPH1 (heterogeneous nuclear ribonucleoprotein H1)
- PITPNB (phosphatidylinositol transfer protein beta)
- RPS3 (ribosomal protein S3)
- RPL28 (ribosomal protein L28)
- CNOT12 (CCR4-NOT transcription complex subunit 12)
- ARHGEF2 (Rho/Rac guanine nucleotide exchange factor 2)
- ARFGAP1 (ARF GTPase activating protein 1)
- SFPQ (splicing factor proline and glutamine rich)

Decreased expression (100):
- TIMP3 (TIMP metallopeptidase inhibitor 3)
- IGFBP3 (insulin like growth factor binding protein 3)
- COL1A1 (collagen type I alpha 1 chain)
- COL1A2 (collagen type I alpha 2 chain)
- PSD3 (pleckstrin and Sec7 domain containing 3)
- VIM (vimentin)
- VCAN (versican)
- HSPA5 (heat shock protein family A (Hsp70) member 5)
- PLOD2 (procollagen-lysine,2-oxoglutarate 5-dioxygenase 2)
- ITGA2 (integrin subunit alpha 2)
- TRIO (trio Rho guanine nucleotide exchange factor)
- FBN1 (fibrillin 1)
- STC1 (stanniocalcin 1)
- ATP13A3 (ATPase 13A3)
- FNDC3B (fibronectin type III domain containing 3B)
- ELL2 (elongation factor for RNA polymerase II 2)
- DPYD (dihydropyrimidine dehydrogenase)
- TPM4 (tropomyosin 4)
- F3 (coagulation factor III, tissue factor)
- IL6ST (interleukin 6 cytokine family signal transducer)
- ERRFI1 (ERBB receptor feedback inhibitor 1)
- NKAIN3 (sodium/potassium transporting ATPase interacting 3)
- ZBTB20 (zinc finger and BTB domain containing 20)
- SEMA5A (semaphorin 5A)
- LDHA (lactate dehydrogenase A)
- DST (dystonin)
- TFPI (tissue factor pathway inhibitor)
- ITGB1 (integrin subunit beta 1)
- LTBP1 (latent transforming growth factor beta binding protein 1)
- CD44 (CD44 molecule (IN blood group))
- ADAMTS6 (ADAM metallopeptidase with thrombospondin type 1 motif 6)
- GLIS3 (GLIS family zinc finger 3)
- HMGA2 (high mobility group AT-hook 2)
- MTSS1 (MTSS I-BAR domain containing 1)
- KLF7 (KLF transcription factor 7)
- GAPDH (glyceraldehyde-3-phosphate dehydrogenase)
- ALCAM (activated leukocyte cell adhesion molecule)
- ZNF292 (zinc finger protein 292)
- MAP1B (microtubule associated protein 1B)
- CALD1 (caldesmon 1)
- SBF2 (SET binding factor 2)
- LMAN1 (lectin, mannose binding 1)
- PRELID2 (PRELI domain containing 2)
- POSTN (periostin)
- HSP90B1 (heat shock protein 90 beta family member 1)
- UBR5 (ubiquitin protein ligase E3 component n-recognin 5)
- CANX (calnexin)
- PDE10A (phosphodiesterase 10A)
- PARP14 (poly(ADP-ribose) polymerase family member 14)
- BBX (BBX high mobility group box domain containing)
- PGK1 (phosphoglycerate kinase 1)
- ANTXR2 (ANTXR cell adhesion molecule 2)
- DLG1 (discs large MAGUK scaffold protein 1)
- IGFBP7 (insulin like growth factor binding protein 7)
- CNTN5 (contactin 5)
- TRPS1 (transcriptional repressor GATA binding 1)
- ARRDC3 (arrestin domain containing 3)
- PKM (pyruvate kinase M1/2)
- LOX (lysyl oxidase)
- RLF (RLF zinc finger)
- STAT1 (signal transducer and activator of transcription 1)
- MAML2 (mastermind like transcriptional coactivator 2)
- RPS2 (ribosomal protein S2)
- ENO1 (enolase 1)
- PAPPA (pappalysin 1)
- RICTOR (RPTOR independent companion of MTOR complex 2)
- ECE1 (endothelin converting enzyme 1)
- PDE3A (phosphodiesterase 3A)
- LIMS1 (LIM zinc finger domain containing 1)
- ZFPM2 (zinc finger protein, FOG family member 2)
- ANXA2 (annexin A2)
- ITPR2 (inositol 1,4,5-trisphosphate receptor type 2)
- CLIC4 (CLIC family member 4)
- PTK2 (protein tyrosine kinase 2)
- TOP2A (DNA topoisomerase II alpha)
- HSP90AB1 (heat shock protein 90 alpha family class B member 1)
- PDIA3 (protein disulfide isomerase family A member 3)
- DPYSL3 (dihydropyrimidinase like 3)
- RUNX1 (RUNX family transcription factor 1)
- GOLGA4 (golgin A4)
- DSTN (destrin, actin depolymerizing factor)
- YWHAZ (tyrosine 3-monooxygenase/tryptophan 5-monooxygenase activation protein zeta)
- P4HA1 (prolyl 4-hydroxylase subunit alpha 1)
- NRP1 (neuropilin 1)
- LAMC1 (laminin subunit gamma 1)
- FRMD4A (FERM domain containing 4A)
- SEPTIN7 (septin 7)
- CXCL8 (C-X-C motif chemokine ligand 8)
- CALM2 (calmodulin 2)
- TAX1BP1 (Tax1 binding protein 1)
- KDM7A (lysine demethylase 7A)
- ERO1A (endoplasmic reticulum oxidoreductase 1 alpha)
- FER (FER tyrosine kinase)
- WWTR1 (WW domain containing transcription regulator 1)
- TPM1 (tropomyosin 1)
- NKTR (natural killer cell triggering receptor)
- RAB2A (RAB2A, member RAS oncogene family)
- SAMD9 (sterile alpha motif domain containing 9)
- SPAG9 (sperm associated antigen 9)
- PDE4D (phosphodiesterase 4D)
